Set: CPC007 MCF7 24H-BRD-K05153001-10.0
Species: Homo sapiens
Database: Enrichr library LINCS L1000 Chem Pert
Set type: genes differentially expressed after treatment with a drug or compound
Resource: https://clue.io/

Up-regulated or higher (84):
- ABCA5 (ATP binding cassette subfamily A member 5)
- ABCA6 (ATP binding cassette subfamily A member 6)
- ADCY2 (adenylate cyclase 2)
- ADH5 (alcohol dehydrogenase 5 (class III), chi polypeptide)
- AKIRIN2-AS1
- ALMS1 (ALMS1 centrosome and basal body associated protein)
- APBA1 (amyloid beta precursor protein binding family A member 1)
- APOE (apolipoprotein E)
- ARHGEF10 (Rho guanine nucleotide exchange factor 10)
- ARID5B (AT-rich interaction domain 5B)
- ASRGL1 (asparaginase and isoaspartyl peptidase 1)
- ATG10 (autophagy related 10)
- ATP6V0E1 (ATPase H+ transporting V0 subunit e1)
- ATXN10 (ataxin 10)
- B9D2 (B9 domain containing 2)
- BAG4 (BAG cochaperone 4)
- BHLHE40 (basic helix-loop-helix family member e40)
- BIRC3 (baculoviral IAP repeat containing 3)
- BTN2A2 (butyrophilin subfamily 2 member A2)
- CASP1 (caspase 1)
- CCKAR (cholecystokinin A receptor)
- CCL25 (C-C motif chemokine ligand 25)
- CD81 (CD81 molecule)
- CDHR1 (cadherin related family member 1)
- CEP76 (centrosomal protein 76)
- CFH (complement factor H)
- CLN3 (CLN3 lysosomal/endosomal transmembrane protein, battenin)
- CLU (clusterin)
- CRBN (cereblon)
- CTRB2 (chymotrypsinogen B2)
- DDX18 (DEAD-box helicase 18)
- DDX31 (DEAD-box helicase 31)
- DEPDC1 (DEP domain containing 1)
- DMWD (DM1 locus, WD repeat containing)
- DTL (denticleless E3 ubiquitin protein ligase adapter)
- ENSA (endosulfine alpha)
- EP300 (EP300 lysine acetyltransferase)
- ERGIC3 (ERGIC and golgi 3)
- ERLIN1 (ER lipid raft associated 1)
- FBXL12 (F-box and leucine rich repeat protein 12)
- FOXC2 (forkhead box C2)
- GREM2 (gremlin 2, DAN family BMP antagonist)
- GRM5 (glutamate metabotropic receptor 5)
- GUF1 (GTP binding elongation factor GUF1)
- GYS1 (glycogen synthase 1)
- HAVCR1 (hepatitis A virus cellular receptor 1)
- HDC (histidine decarboxylase)
- HSD17B11 (hydroxysteroid 17-beta dehydrogenase 11)
- HSPG2 (heparan sulfate proteoglycan 2)
- HUS1 (HUS1 checkpoint clamp component)
- IDUA (alpha-L-iduronidase)
- INVS (inversin)
- ITGAE (integrin subunit alpha E)
- ITGB5 (integrin subunit beta 5)
- JPT2 (Jupiter microtubule associated homolog 2)
- KRT5 (keratin 5)
- MIA2 (MIA SH3 domain ER export factor 2)
- MVB12B (multivesicular body subunit 12B)
- NPAS2 (neuronal PAS domain protein 2)
- NPRL2 (NPR2 like, GATOR1 complex subunit)
- OGFOD1 (2-oxoglutarate and iron dependent oxygenase domain containing 1)
- PCLAF (PCNA clamp associated factor)
- PCMT1 (protein-L-isoaspartate (D-aspartate) O-methyltransferase)
- PKLR (pyruvate kinase L/R)
- PKP3 (plakophilin 3)
- PLCE1 (phospholipase C epsilon 1)
- PPP2R5D (protein phosphatase 2 regulatory subunit B'delta)
- PPP6R1 (protein phosphatase 6 regulatory subunit 1)
- PRKCI (protein kinase C iota)
- PROS1 (protein S)
- PTK2B (protein tyrosine kinase 2 beta)
- PTPN21 (protein tyrosine phosphatase non-receptor type 21)
- RNF34 (ring finger protein 34)
- SMC1A (structural maintenance of chromosomes 1A)
- SNCA (synuclein alpha)
- STK10 (serine/threonine kinase 10)
- SYNGR3 (synaptogyrin 3)
- SYNRG (synergin gamma)
- TACC2 (transforming acidic coiled-coil containing protein 2)
- TBC1D1 (TBC1 domain family member 1)
- UBQLN2 (ubiquilin 2)
- UCP3 (uncoupling protein 3)
- USP14 (ubiquitin specific peptidase 14)
- XPNPEP2 (X-prolyl aminopeptidase 2)

Down-regulated or lower (95):
ACTB ACTR5 ADAM3A ADAM5 ADCY1 ALAD AMD1 AMH APOC4 ARHGAP35 ARL1 ASGR2 ASMT ATP6V1D ATP8B4 ATXN7L1 BABAM2 BAD BBLN BCAT1 BCL6 BLK BRCA2 C8A CA12
CAPN6 CAPNS1 CAPRIN1 CASP10 CCKBR CCT5 CD164 CDC16 CDK2 CDYL CENPC CES3 CHD3 CLSTN1 CNOT4 COPB2 CR2 CYP2C9 DBP DCAKD DDX5 DEGS1 DFFB DNAJC9 DSP
DUSP3 DYNLL1 EED EIF4EBP1 ELK4 ELP5 EVA1B FERMT2 FLJ11292 FOLH1 FZD9 GATA3 GPR161 GPX7 GRK3 GUCY1A2 H2BC12 JMJD6 KIFBP LAGE3 LINC01565 LSR MAPK9 NAXD NET1
NT5DC2 OXCT1 PAGR1 PHGDH PIK3R3 PIP4K2B PLSCR1 RAB27A RETREG2 SACK1E SATB1 SHC1 SPP1 SRC STAT5B TGFBR2 TIMELESS TIMM17B TOR1A ZC2HC1C
